NRL KO MOUSE GSE4051 CREEDSID GENE 2726 UP
Mus musculus (genes given as human orthologs), ChEA3 benchmark signatures

Content: genes that go up after a single transcription factor is knocked out, knocked down or overexpressed (GEO study)

Genes (202):
ABCB4, ABHD14B, ACBD6, ACKR4, ADCY2, ADRB1, AHCYL2, AKAP11, ALAD, AMPD2, ANK1, ANKRD33, APBB1, APLP1, ARHGDIB, ARR3, ARRDC3, ATP2B4, B2M, BUB1B, C1QB, CACNA1H, CADM3, CAMK2B, CASP7,
CCDC136, CCDC73, CCKBR, CHGB, CHRNB4, CKB, CLCA3P, CLTB, CLU, CNGB3, CROT, CTSS, DNAJB2, DNAJB9, DPCD, DPH6, DUSP26, DUSP5, DUSP6, EGR2, EHD4, EIF1, ELOVL2, ELOVL4, ELOVL5,
EN2, ENOPH1, EPHA10, EPHA8, EPS8, ERMAP, FABP7, FFAR4, FKBP9, FMN1, FNIP2, GABARAP, GABARAPL1, GALNT13, GAS2, GCKR, GDPD3, GEM, GNAT2, GNB3, GNGT2, GPAT3, GPR155, GUCA1A, GUK1,
GULOP, GZMM, H1-2, H2AC25, H2BC13, H2BC21, H2BC4, HARBI1, HEXB, HEY2, HIGD2A, HK2, HOMER1, HOPX, HSPB6, IDH3A, IFRD1, IL18, INAFM2, INHBB, INSM2, JAM3, KCNE2, KCTD9, KLF10,
KLHL42, KLHL5, LIG1, LY86, MAB21L1, MAP6, ME1, MEGF9, MIMS2, MOGAT1, MORC4, MOXD1, MPPE1, MRPS23, MTNR1A, NNAT, NOTCH2, NRCAM, OLFM1, OPN1SW, OSGEP, OTOP3, OTUD7A, OTX2, P3H3,
PALS2, PANK1, PAQR9, PARD6B, PCDHA2, PCP2, PDE6C, PDE6H, PINK1, PLEKHB2, PLPP5, PNP, PRDM8, PRICKLE2, PRMT8, PSIP1, PYGM, RAB13, RASGEF1B, RBP4, RER1, RERG, RIIAD1, RO60, RPLP1,
RSL24D1, RTKN2, RTN4RL1, S100PBP, SCG3, SDC4, SELENOP, SIX6, SLC17A7, SLC1A7, SLC25A33, SLC35G1, SLC49A4, SLC6A6, SLITRK6, SMIM13, SMPDL3A, SMUG1, SNHG4, SNRPD1, SOCS3, SPCS2, SPHKAP, SPTB, SPTSSA,
ST3GAL3, STRIP2, SV2A, SVIP, TAFA3, TASP1, TCTA, TEX26, THSD7A, TLE3, TRHDE, TRIM17, TRMT61B, TTC5, TTR, TUFT1, TUSC1, TVP23B, TXNIP, UBE2Q2, USP2, USP46, VAMP4, VTN, WDR31,
WSCD2, WWC1
